# CRCGN015_MCF10A_48H:O02

Organism: Homo sapiens
Source: Harmonizome dataset Carcinogenome Chemical Perturbation Carcinogenicity Signatures
Set type: small molecule perturbation
Association: gene-small molecule perturbation associations by differential expression of gene following small molecule perturbation
Measurement: gene expression by L1000 assay

UnTrt perturbation at 48 h in MCF10A (Carcinogenome)

Increased expression (1):
- RFC2 (replication factor C subunit 2)

Decreased expression (6):
BAG3 UFM1 CCNB1 PPP2R3C MT2A PDLIM1
